# A549 PHA-680632 100NM 72H

Organism: Homo sapiens
Source: Enrichr library Sciplex Drug Perturbation Signatures 2025
Set type: genes differentially expressed after treatment with a drug or compound
Resource: https://jaspar.elixir.no/

Up-regulated or higher (499):
SLC30A5, PCDH9, CHGB, LDLRAD4, HSD17B14, HGD, MFSD11, TNFRSF10B, RAB40C, AKR1C1, SHLD2, MBTD1, FGD6, GLS2, RASA2, PTBP3, NR4A1, ARF4, LRRFIP1, SLC38A1, ZMAT4, SERINC5, LRMDA, NFIB, VGLL4,
SUSD1, ASPSCR1, ANKRD18A, CPNE4, KLHL5, FSTL4, TFDP2, DYM, TACC2, USP25, NCEH1, SPPL2A, UBR2, TPM4, CDC27, SYAP1, ZNF251, N4BP2L2, CACNA2D1, PTPN1, FMN1, HIP1, TIGAR, KLHL8, BMERB1,
ERRFI1, RFX3, HECTD2, SPECC1, BCAS1, ITGB1, SYCP2, TIPARP, PTPRK, ATP1B1, NTN4, VPS13C, SLC7A11, BHLHE40, ZMYM4, SCMH1, BMPR1B, VPS35L, PPARG, SLC35D2, DNM1, NAPEPLD, NR2C1, TM7SF3, TMEM220,
LTBR, PTPN13, SEL1L3, MDFIC, SERPINE1, MAP2K3, CACNA1D, RBMS2, ADAM23, FCHO2, DENND1B, ZBTB35, RGS17, ST6GAL1, TM9SF4, FCGBP, ANK3, CARS1, RIC1, SH3KBP1, MAP3K14, RC3H1, KANK1, LAMA5, LPP,
MTHFD1L, SLC35B4, CLIP4, ITSN1, ERC2, SMOC1, TEAD1, CNTNAP3, ROCK1, FBXL17, NQO1, ABTB3, GRAMD1B, SNX4, NPAS2, CPEB2, PON2, THRB, B4GALT1, SENP5, RPAIN, EVA1C, MLLT10, TM4SF20, GART,
OPHN1, NOSTRIN, UBE2H, DMXL2, AMBRA1, APBB2, ADAMTS10, ABCC4, SHPRH, BORCS5, PALS2, YWHAZ, GATAD1, MED13, EGFR, ARL17B, CYTH1, ZNF367, PAQR5, NR6A1, UBR4, PCSK5, PLPP1, DHX32, APP,
SREBF2, ZSWIM5, CTNNA1, MAML2, SP3, CUX1, PROCR, HECW1, CNNM1, SHKBP1, MCM8, ELF3, CDC25B, RAPH1, ADCY9, NEK1, CEACAM1, TAPBP, PSME4, MALT1, NDRG1, CSPP1, MYOF, ITGA10, GPATCH8,
PLEKHH2, CYSTM1, ZFAND3, HERC4, AQR, ARHGAP18, MON2, OPTN, LIPH, ANXA11, TMEM135, TXNRD1, KIAA0319, DNAJC9, TAOK1, RAB11FIP1, PKD1L2, CNTNAP3B, CCNT1, EPB41L4A, NUP160, PLCB4, AGPAT3, TCP11L2, ABCC1,
EZR, PIGU, ARMH3, SLC38A2, ZNF518A, ARHGEF2, CCDC40, RBM39, ZNF346, PTPRM, ITGB5, SIK3, PLCXD3, RAPGEF1, BICD1, CDK17, SLC2A3, CAPZB, SLC25A33, NKTR, ASAP1, ARHGAP24, EXOC6, NEDD4, MTA3,
UEVLD, PCDHB16, WSB1, SLC35F3, RREB1, RBFOX3, PITPNA, NR1D2, VTI1A, PIK3C2A, ARL15, NEK9, PM20D1, NSRP1, USP34, DDX17, PCMTD1, ARL5B, SSH2, ITM2C, NRG1, SREK1IP1, SLC16A4, DAPK1, ETFA,
INVS, GDF15, KLF7, DOCK4, TMPRSS4, ZNF394, SPRED1, EXOC6B, ARHGEF28, CELF1, PTPRJ, COL4A3, DCAF10, CXXC1, CFH, LIMA1, FOSL1, ANKRD11, TNNT1, FMNL2, SPPL3, EPB41, NBR1, BCAS3, PNPLA6,
ELMO1, NF2, TACC1, CDC42SE2, GPBP1, DAG1, NT5C2, HEATR5A, TMEM41B, CHST11, CST3, PACS1, MDM2, MAPK8, RALGAPA1, PHKA2, JMJD1C, CNNM2, DNAJC22, CNTN1, SPAG9, GATAD2A, SIPA1L1, TMEM164, TESC,
PATJ, PARD6B, ZBTB20, TSG101, CLU, TVP23B, YAP1, SLC25A21, RAB3B, TPD52L1, UTRN, IP6K2, FKRP, BRWD3, NRIP1, FHIT, WDR20, MBNL2, ITFG2, LGSN, BCL2L1, NAMPT, CTSD, SYNJ2, TPM3,
EPHX1, NHSL1, SYTL2, COL4A4, RIOK3, TNS3, SYT1, HERC2, PLCB1, ETF1, FBXL2, FOXP1, THSD7A, RDH10, SPATA6L, ABCC2, HIF1A, SLC39A9, FXYD2, ENSA, TPM1, ABCC3, CDC42BPA, TOM1L2, RNF38,
TNPO1, TNPO3, CAPN2, ZMYM2, TP63, AKR1B10, FRMD8, SRGAP2, PLA2G4A, TNKS2, WDPCP, TCP11L1, ADAM17, USP40, RHEB, UGDH, SQSTM1, DNAAF9, BCL2L13, ARHGAP26, VPS54, ARMH1, CYRIB, CLIP2, COA1,
NUAK1, FRMD3, PAFAH1B1, LURAP1L, SLC23A1, CLASRP, ACYP2, MYO15B, ESYT2, SLC7A5, PAPPA, CSNK1D, TFF1, ANKRD27, XPNPEP3, ATP6V1D, CHD9, VASP, TNFSF15, SETBP1, CCNJL, JUP, BICDL1, PER2, CSTPP1,
ARHGAP12, HSPA4, EIF4G3, HSDL2, HERPUD2, PERP, OSBPL10, DRAM1, C1S, AMFR, EPC1, TTC19, CYP24A1, TANK, CYB5B, PLS1, AHI1, GTF2I, MBNL1, PIP5K1A, ABHD18, NSD3, CD46, BIRC6, PTGR1,
PBRM1, LGALS3BP, SELENOI, SEMA3C, EYA4, CAMK2D, MITF, TFB1M, USP53, PLCD3, CP, MKLN1, SLC20A1, TSEN2, SHANK2, SLC25A12, HIPK2, WDR45B, MUC13, PBLD, R3HDM2, SPINT2, RFX2, IQGAP2, SH3PXD2B,
GNE, MAML3, CDK13, EHBP1, GPRC5A, RPS6KA3, RNF19A, FUCA2, GPX2, CNKSR3, GABARAPL1, SUCLA2, CHORDC1, CFLAR, PCNX1, LITAF, NFAT5, ZFYVE9, LRP10, DSTN, SPOP, LRRK2, RAB1A, PLEKHA5, AKR1B1,
ZNF217, PICALM, MNAT1, ERCC1, OSGIN2, LRCH3, INTS6, DHX36, CCNY, LHFPL2, AKT3, TBC1D4, FAM177A1, TANC2, PDPR, ANKRD44, ZKSCAN1, RGS20, TMTC2, NECTIN2, MLPH, BCLAF1, TUBD1, FBXL20

Down-regulated or lower (500):
AAK1, ACLY, ACSL3, ACTG1, ACTN1, ACTN4, ADAM10, ADGRG6, AGAP1, AGR2, AHNAK, AKAP12, AKAP13, AKAP9, AKR1C2, AKR1C3, ALDH1A1, ALDH3A1, ALDH3A2, ALKBH5, ANKIB1, ANLN, ANP32A, ANXA1, ANXA2,
ANXA4, AOPEP, AP2B1, ARHGAP35, ARHGEF11, ARPC2, ASCC3, ASH1L, ASPM, ATP2A2, ATP2B1, ATP6V0E1, BASP1, BAZ1A, BLVRB, BMPR2, BRAF, BRCA1, BRD4, BRIP1, BSG, CA12, CAND1, CANX, CAPNS1,
CAVIN1, CCDC138, CCDC88A, CCM2, CCND1, CCND3, CCNI, CCT3, CCT6A, CD109, CDC37, CDK6, CEACAM6, CENPB, CENPE, CENPF, CENPP, CEP128, CEP350, CERS6, CFDP1, CHD7, CLIP1, CLPTM1, CLTC,
COASY, COBL, COMMD1, CORO2A, COX8A, CPNE8, CREBBP, CRIM1, CRK, CRYBG3, CSE1L, CSGALNACT1, CSNK2A2, CUL3, DCAF1, DCAF6, DCAF7, DCBLD2, DENND5B, DHDDS, DHRS3, DHX15, DHX9, DIAPH1, DIAPH3,
DIP2B, DLG1, DNA2, DNAJC5, DSG2, DST, DYNC1H1, ECE1, ECI1, EDEM3, EEA1, EEF1D, EFNA5, EFTUD2, EIF2AK1, EIF3A, EIF4A1, EIF4B, EIF4G1, EIF5AL1, ELF2, ELP4, EML4, ENO1, EPS8,
EXOSC5, FADS2, FAF1, FAM107B, FAM161A, FAM174B, FANCI, FARSB, FAT1, FBXO11, FKBP3, FLNA, FLNB, FLVCR1, FN1, FNDC3B, FTH1, FTL, FUS, GABRB3, GALNT10, GAPDH, GCLC, GEMIN5, GGA2,
GLI2, GNPDA1, GPC6, GPRIN3, GRIN2D, GSK3B, GSPT1, GSTP1, GTF2IRD1, H3-3B, HACD3, HADHA, HDGF, HDLBP, HECTD1, HELLS, HMGA2, HNRNPA1, HNRNPR, HNRNPUL1, HOMER2, HP1BP3, HSP90AA1, HSP90AB1, HSP90B1,
HSPA5, HSPA8, HSPB1, HSPD1, HUWE1, ID1, IDE, IGF2BP3, IGFBP3, IGFBP4, ILF3, IMMP2L, IREB2, ITGB4, KDELR1, KHSRP, KIF13A, KIF2A, KIF4A, KLF3, KMT2C, KMT2E, KPNB1, KRIT1, KRT18,
KRT7, KRT8, KRT81, KYNU, LAMC1, LANCL1, LARGE1, LARP1, LARP4, LARP4B, LBR, LDHA, LGR4, LIMCH1, LIN9, LMNA, LMO7, LOC112694756, LPCAT3, LPGAT1, LRIF1, LRP12, LRP1B, LRP6, LRPPRC,
MAGI3, MAP1B, MAP3K2, MAP3K20, MAP3K5, MAP4, MAP7, MARCHF6, MARCKS, MCM4, MCU, MECP2, MED13L, METTL16, MGA, MGST1, MICU1, MINK1, MKI67, MPDU1, MPG, MPHOSPH9, MPRIP, MSI2, MSRB3,
MTDH, MTRFR, MTUS1, MUC5AC, MYO10, MYO1B, MYO1E, NAA15, NAP1L1, NCAPD2, NCOA2, NCOA3, NCOR2, NEDD4L, NF1, NHS, NIPBL, NLN, NOL9, NOP58, NPM1, NRP1, NSMCE2, NUBPL, NUCKS1,
NUP98, OSBPL9, P4HB, PA2G4, PABPC1, PALLD, PANK2, PAPSS2, PARD3, PCGF5, PCNX2, PDE10A, PDIA3, PFN1, PGRMC1, PHACTR4, PIR, PITPNC1, PKM, PKP4, PLD5, PLEC, PLEKHA6, PLEKHA7, PLIN4,
PLOD1, PMEPA1, PMS1, PNPT1, POGZ, POLA1, POLK, PPIB, PPM1G, PPP1R10, PPP1R12A, PRC1, PRELID2, PRKCA, PRKCE, PRKCSH, PRKDC, PRPF8, PRR11, PRRC2B, PRRC2C, PSD3, PSMD1, PSMD11, PSMD5,
PSMD8, PSMF1, PSPC1, PTCD3, PTGES3, PTK2, PTMA, PTMS, PTPN9, PUM1, QSER1, RAB10, RAB3GAP1, RABEPK, RABL6, RACK1, RAD21, RALA, RALY, RANBP2, RASSF3, RBBP6, RBL1, RBM15, RBM6,
RDX, RERE, RFWD3, RNASE1, RNF216, RNF34, RNGTT, ROBO1, RPL12, RPL15, RPL19, RPL23A, RPL27, RPL29, RPL3, RPL30, RPL32, RPL37, RPL37A, RPL38, RPL39, RPL4, RPLP0, RPLP1, RPN2,
RPS11, RPS13, RPS14, RPS16, RPS17, RPS19, RPS2, RPS20, RPS29, RPS3, RPS6, RPS7, RPS8, RPSA, RRBP1, RSL24D1, RSPO3, RSRC1, S100A11, S100A6, SBNO1, SCAF8, SCD, SEC23A, SEMA4B,
SENP6, SEPTIN6, SEPTIN9, SERBP1, SETD5, SFXN5, SH3RF1, SLC12A2, SLC39A11, SMC5, SMYD3, SND1, SPTBN1, SRGAP1, SRPK2, SRRM2, SSH1, ST3GAL3, ST6GAL2, STK38, STRN, STX1A, SUCLG2, SUGP2, SUPT16H,
SUPT3H, SYMPK, SYNCRIP, SYNGR2, TBC1D8, TBL1X, TBL1XR1, TCF12, TCF7L2, TFB2M, THADA, TKT, TLK2, TLN1, TMEM120B, TMEM131, TMEM156, TMEM245, TMEM87A, TMPO, TMSB10, TNFAIP8, TNRC18, TOGARAM1, TOMM70,
TOP2A, TOP3A, TPI1, TPR, TRAP1, TRIM28, TRIM44, TSLIG1, TUBA1B, TUBB, TUBB4B, TUSC3, UBE2E1, UBE2G1, UBE2K, UBE2R2, UBE3C, UBL4A, UBR1, UBR5, UCK2, UIMC1, URI1, USP32, USP48,
USP9X, VIM, VPS72, WAPL, WDFY1, WDR43, WIPF2, WNT7B, WWC1, WWC3, WWTR1, XPO4, XRCC5, YWHAE, YY1, ZNF146, ZNF207, ZNF292, ZNF398, ZNF532, ZNF562, ZNF609, ZNF618, ZNF638, ZRANB3
